Organism: Mus musculus
Source: Enrichr library RNAseq Automatic GEO Signatures Mouse
Set type: genes differentially expressed between conditions of a GEO RNA-seq study

Up-regulated or higher (250):
A2m, A730049H05Rik, Abcb1b, Abcc9, Acsl4, Adamts4, Adamts1, Adamts9, Adarb1, Aebp1, Aldh1a3, Anxa8, Arsi, Asap3, Atp8b2, Baz1a, Bdkrb1, Bysl, C3, Cad, Capg, Ccl7, Ccne1, Ccr2, Ccr5,
Cd300c2, Cd302, Cd68, Cd93, Cemip, Cfh, Cfp, Ch25h, Chil3, Chsy1, Ckap4, Clca4b, Clec4a1, Clec4n, Cmklr1, Col18a1, Col4a1, Col4a2, Col5a2, Colec12, Cp, Creld2, Crispld2, Csf3, Ctla4,
Ctps1, Ctsc, Cxcl13, Cxcl14, Ddit4, Ddx39a, Draxin, Dse, Duoxa2, Dusp9, Ednrb, Efemp2, Egr1, Egr2, Ehd3, Epb41l2, Ereg, Esyt1, Ets1, F13a1, Fabp5, Fam43a, Fcgr2b, Fgf23, Fstl1,
Ftsj3, Fzd1, Galnt18, Gar1, Gfap, Ggt5, Gja1, Gm10309, Gm13889, Gm15280, GM20390, Gm5150, Gml, Gnpda1, Gpm6b, Gpr31b, Gprc5b, Gpx2, Gpx3, Grem1, Gusb, H6pd, Heatr1, Heg1, Hells,
Hif1a, Hsd11b1, Hsph1, Htr3a, Htr7, Icos, Ifi205, Ifitm3, Igfbp4, Igfbp5, Ighv1-54, Igkv16-104, Igkv4-53, Il11, Il13ra2, Il1r1, Il33, Il6, Il6st, Kcne4, Kcnj8, Kcnk13, Kirrel1, Krt13, Lama1,
Lamb1, Lamc1, Laptm5, Layn, Lgi2, Lgmn, LHFP, Limk1, Lmcd1, Lrp1, Lyar, Mafb, Man2a1, Map3k6, Mars1, Mcm2, Mcm3, Mcm4, Mdfic, Medag, Hgf, Mmp14, Mmp19, Mmp2, Mmp3,
Mpeg1, Ms4a4a, Ms4a6b, Ms4a6c, Ms4a6d, Msr1, Mt2, Mtap, Mthfd1l, Myof, Nid1, Arc, Nolc1, Nrg1, Nt5c1a, Nup93, Nxn, Orc2, Osmr, Pakap, Pappa, Pde10a, Pdgfra, Pdpn, Pi15,
Piezo1, Plod1, Prmt2ip, Prps1, Prr16, Prss22, Psat1, Ptgs2, Rasa3, Rdh10, Rftn1, Rhoj, Ripk3, Rnf183, RP24-176A1.3, RP24-560O24.2, Rrm1, Rrm2, Rrp12, Rrs1, Ruvbl1, S1pr1, Saa3, Scube1, Sele,
Selp, Septin11, Septin9, Serpina3f, Serpina3g, Serpina3i, Serpina3k, Serpina3m, Serpina3n, Sh3kbp1, Sh3pxd2b, Shmt2, Sik1, Slc10a6, Slc13a3, Gda, Slc25a30, Slc39a10, Slc3a2, Slc43a3, Slc7a5, Socs3, Sod3, Sphk1, Spon1,
Sprr2h, Srm, Stat3, Stip1, Stom, Sulf2, Syt13, Tead4, Tgfb1, Tgfbr3, Tlr8, Tmem119, Tmem123, Tnfrsf12a, Tnfrsf9, Trbv1, Trim15, Tspan4, Tubb6, Uhrf1, Usp39, Vcam1, Vcan, Vsir, Ywhag

Down-regulated or lower (250):
AI464131, Naprt, Tppp3, Cdkn2b, Hpgd, Dnah5, Cabcoco1, Dqx1, Cyp2d34, Hoxa10, Grb7, Kmt5c, Mia, Nherf4, Camsap3, Rhbdl1, Rasgef1b, Fuom, Rfxank, Usp33, Nxpe2, Pitpnm3, Tmem82, Zfp711, Tmem184a,
Abcc10, Marveld2, Retreg1, Nr1d1, Kdsr, Wnk4, Pdk2, Tacc2, Wdr13, Chpt1, Cyp2w1, Kif12, Prrg2, Plgrkt, Pttg1ip, Acvr1c, Tcea3, Gm11225, Frat2, Zfp672, Aig1, Kansl3, Sirt3, Cntrl, H2bc4,
5730596B20Rik, Sectm1a, Ephx4, Itpka, Oas1h, Dnajc28, Ramp1, BC021891, Zbtb32, Greb1l, Kazald1, Pigp, Hoxa11, 2010315B03Rik, Wbp1, Pdzd7, Slc50a1, Adamts16, Cox7a1, H2bc21, Crip1, Tmem236, Clic5, Muc20, Phldb1,
Kdm5d, Rnf212, Caskin2, Zfp946, Vmac, Isoc2b, Mgst2, Adck5, Grpel2, Rnf32, Hdac11, Gal3st1, Myo3a, Fryl, Naip3, Ugt2b34, Afm, C2cd4c, B3galt2, Nadsyn1, St6galnac2, Naip5, Gstz1, Cacna2d2, Gapdhrt,
Pcmtd2, H1f0, BC016579, Hnf1a, Kat6b, Spag17, Pierce2, Slc16a13, Gvin-ps3, Phgr1, Fastk, Tmem44, Selenom, TAZ, Gvin5, Slc35b3, Sh2d6, Tstd1, Shisa2, Retsat, Ttll10, Fgf1, Cyp2s1, Vdr, Dram2,
Entpd8, Prkcz, Parp16, Sult1a1, Gm42785, Rph3al, Slc10a5, Cc2d2a, Cracr2b, Rassf7, Rasd2, Sptbn2, Sema6a, Inafm1, Tlcd1, Tmem25, Arhgef39, Ehhadh, Ctse, Insr, Capsl, Fgfr3, Sult1d1, Large2, Tspan12,
Scamp1, Mkx, Cfap68, Sepsecs, Ceacam10, Rps23rg1, CAAA01180111.1, Ano9, Muc3a, Cyp4f13, Dio1, Gm29216, Pnpo, Efna3, Tinag, Edn2, Ces1e, Pxmp4, Muc17, Pheta1, Cyp4f16, Amt, Reps2, Selenoo, Mycbpap,
Rita1, Sema4g, Camta2, Etfbkmt, Pm20d1, Appl2, C1qtnf3, Gm38356, Echdc3, Aadac, Nsmf, Pck1, Ces2c, Slc17a9, Ugt2b35, Efna1, Axin2, Slc39a5, Hsd17b14, Cd200r2, Esrrg, Frat1, Cfap52, Arhgap18, Lmntd2,
Nlrp9b, Ngef, Tmt1a, Hoxa9, 2610005L07Rik, Zfp976, Stra6l, Cept1, Plekhd1, Srr, Styk1, Fahd1, Zfp629, Hagh, Fam98c, Plaat3, Ccdc68, Dmac2, Tmc4, Primpol, Hexd, Zkscan1, Casq2, Trim46, Hoxa7,
Hoxa3, Rab4a, Rapgefl1, Vsig10, Ppp1r9a, Ano1, Hgfac, Tcta, Ccdc9, Gstm3, Acadm, Fam135a, Slc17a4, Ppargc1a, Zfp467, Selenbp2, Mkrn1, Ihh, Glod5, Pde8b, Sec16b, Kcnk5, Parp6, Tmem35a, Tmem117

Set: Ursolic Infiltration Prevent Ulcerative GSE150688 1
Study: GSE150688
